Organism: Homo sapiens
Source: Harmonizome dataset LINCS L1000 CMAP Signatures of Differentially Expressed Genes for Small Molecules
Set type: small molecule perturbation
Association: gene-small molecule associations by differential expression of gene following small molecule perturbation
Measurement: gene expression by L1000 assay

Increased expression (35):
ACAT2 ACTG2 ALDOC CETN2 CLIC4 CYP1B1 CYP51A1 DDIT4 DHCR7 ELOVL6 FADS2 FDFT1 FDPS FOXO3 GJA1 HMGCR IDI1 INSIG1 KRT14 LDLR LIPA LPIN1 LSS MME MSMB
MSMO1 NSDHL PLPP1 SCD SLC6A8 SORBS1 SQLE STXBP1 TM7SF2 VGLL4

Decreased expression (34):
1060P11.3, ADD3, AUTS2, C1orf115, CDC25A, CDH2, CDK1, CDKN2C, CENPF, CENPU, DKK1, EFHD1, EIF5A, ESPL1, H1-2, H2BC12, H2BC12L, H4C3, HLA-DQB1, HMMR, KIF20A, KIF2C, LIG1, MELK, MGP,
NCAPH, PBK, PDGFRA, PLK1, PTTG1, STMN1, TPX2, UBE2C, ZWINT

Set: BRD-A06352418_TERFENADINE_VCAP_24.0_h_10.0_um
